# CPC012 A375 6H-BRD-K78701355-10.0

Organism: Homo sapiens
Source: Enrichr library LINCS L1000 Chem Pert
Set type: genes differentially expressed after treatment with a drug or compound
Resource: https://clue.io/

Up-regulated or higher (15):
AAGAB, AASS, ACAA2, ALDOB, ATP5MJ, ATP6V0E1, CAPRIN1, CAT, COPZ1, IFNGR1, INVS, MAPRE3, PTK2B, RNF34, WASHC3

Down-regulated or lower (17):
- ASGR2 (asialoglycoprotein receptor 2)
- PTPRJ (protein tyrosine phosphatase receptor type J)
- CDC14A (cell division cycle 14A)
- CCDC91 (coiled-coil domain containing 91)
- KIAA0509
- CEP72 (centrosomal protein 72)
- ITGB6 (integrin subunit beta 6)
- ITGB5 (integrin subunit beta 5)
- PTGDR (prostaglandin D2 receptor)
- TES (testin LIM domain protein)
- APOC4 (apolipoprotein C4)
- MFNG (MFNG O-fucosylpeptide 3-beta-N-acetylglucosaminyltransferase)
- PPID (peptidylprolyl isomerase D)
- PTPN13 (protein tyrosine phosphatase non-receptor type 13)
- IQCH (IQ motif containing H)
- TCF12 (transcription factor 12)
- AAK1 (AP2 associated kinase 1)
